Gene set: deptropine
Species: Homo sapiens
Database: Harmonizome dataset LINCS L1000 CMAP Chemical Perturbation Consensus Signatures
Set type: small molecule perturbation
Association: gene-small molecule associations by differential expression of gene following small molecule perturbation
Measurement: gene expression by L1000 assay

Increased expression (2):
- ADO (2-aminoethanethiol dioxygenase)
- CCDC7 (coiled-coil domain containing 7)

Decreased expression (3):
CCNB1 CASP10 GABRB3
